# fenretinide 5288209 rat GSE3952 sample 3559

Organism: Rattus norvegicus
Source: Enrichr library Drug Perturbations from GEO
Set type: genes differentially expressed after treatment with a drug or compound
Resource: http://www.ncbi.nlm.nih.gov/geo/

Up-regulated or higher (160):
Abcd3, Acaa1b, Acat2, Acot1, Acsm2, Aldh1l1, Aldh2, Ambp, Apoa2, Apoa4, Apoc3, Apoe, Arfgap2, Atp5po, Avpr1a, Bckdha, Bhmt, Bnip3l, C1r, C1s, C3, C4b, C4bpa, C9, Cfb,
Comt, Cox5b, Cp, Cpa1, Cpa2, Creg1, Csad, Ctdsp1, Cth, Cyb5r3, Cyba, Cyc1, Cyp27a1, Cyp2a1, Cyp2a2, Cyp2c12, Cyp2c22, Cyp2c6, CYP2C6V2, Cyp2c7, Cyp2d1, Cyp2d2, Cyp2d3, Cyp2e1, Cyp3a23-3a1,
Cyp3a9, Cyp51, Cyp7a1, Dhcr7, Dnaja3, Ebp, Egr1, Eif4h, Ephx1, F10, Fabp5, Fasn, Fdft1, Fdps, Fdx1, Fmo1, G6pc1, Gc, Gcgr, Gckr, Gnmt, Gsta1, Gsta2, Gsta3, Gsta5,
Gstm7, Gsto1, Gstt2, Hmgcs1, Hp, Hpd, Hpx, Hsd11b1, Idi1, Igfbp1, Igfbp2, Insig1, Itih4, Kctd13, Khk, Kng1, Kng2, Krt18, Lgals9, LOC100233206, Cyp2c7l1, LOC100361879, LOC100363434, Rpl19l4, LOC100366233,
LOC257642, Serpina3l, RT1-T24-4, LOC361942, LOC499182, LOC499355, Scd3, Mgst2, Mif, mt-Atp6, mt-Co1, mt-Co2, mt-Co3, mt-Cytb, mt-Nd4, mt-Nd5, Mt1a, Mt2, Mtarc2, Ndufa3, Ndufb8, Ndufs7, Ninj1, Nqo1, Orm1,
P2ry2, Nupr1, Pabpc4, Pdk1, Pdk2, Pdlim1, Pomp, Psmd11, Rbp1, Rbpms, Rpl17-ps1, Rpl21, Rpl26, Rpl35, Rpp21, Rps21, RT1-CE12, Scd, Serinc1, Serpina3c, Slc28a2, Slc3a2, SLCO1A2, Spink1, Sult1b1,
Sult1c3, Tf, Thrsp, Tkfc, Tmbim6, Tmem205, Tmt1b, Ubc, Upb1, Zfp36l1

Down-regulated or lower (439):
Rpl19, Gstm1, Cnn3, Akr1c14, Ubb, Cd74, Uqcrfs1, Eif2s3, Fabp7, Gns, Pzp2, Rpl6, Bdh1, Itih3, Hbbl1, Rps16, Abcb4, Hadhb, Olr1469, Rpl11, Rpl18a, Canx, Atp6v0c, Rpl32l3, Gapdh,
Serpind1, Il33, Serp1, Rps15, Ndufa6, Slc10a1, Gjb1, Rps27l, Man1a1, A1I3, Ftl1, Hdlbp, Serpina3m, Rps12, Rpl4, Amy2a3, Ctsl, OLR1696, Pgk1, Slc27a2, Ptp4a1, Impa1, Rbbp7, Hsd17b4, Rida,
Ctsh, Apob, Ugt1a1, Podn, C8b, Gpx4, Slc37a4, Fcgrt, Aldh7a1, Aldob, Agxt, Rpl12, Rps9, Mgp, Fbp1, Ireb2, Tuba1b, Sdcbp, UGT2B17, Ddt, Tmem59, Myl12a, Mbl2, Tdo2, Prdx3,
Atp6ap1, Ugt1a5, Ppif, Pdia4, Raf1, Pdia3, Pah, Rpl18, Asgr2, Rpl29, Aqp9, Cox4i1, Oaz1, Tpi1, Cst3, Prodh2, Ssr3, Maob, Gabarapl2, Rpl37, Cpt2, Pfn1, Oas1a, Hagh, Rps5,
Rpl10, Ndufc2, Btg1, Hnrnpk, Slc25a3, Plin2, Dmgdh, Ak4, Ndufs6, Rpl15, Calr, Ugt2b1, Rup2, Pttg1ip, Phb2, Tor1aip2, Ncoa4, Slc40a1, Gls2, Etfa, Abcc2, Gnai3, Sult1a1, Use1, Rpl14,
Rps8, Fga, Higd2a, Nxf1, Got2, Prlr, Cyp1a2, Itm2b, Ifitm3, Rpl23, Arf4, Psap, Acsl4, Dlst, Decr1, Npm1, Rpl7a, Ugt2b, Cltc, Selenop, Slc41a2, Pon1, Rps23, Hspd1, LOC100363987,
Rps15a, Ass1, Id2, Prdx6, Col3a1, Cpt1a, Mtch2, Rps3a, Got1, Kynu, RT1-Ba, Sdhaf2, Rps11, Sephs2, Cnbp, Uox, Gpx1, Rpl8l1, Hikeshi, B2m, Sord, Agtr1a, Cyp2b3, Cyp4f6, Sult2a1,
Snd1, Akr1a1, Gabarap, Flot1, Slc26a1, Eno1, Lipa, Xdh, Rab11fip3, Acadm, Rpl28, Atp5mc2, LOC100365106, Cbs, Acaa2, Vps29, Rack1, Mug1, Becn1, Hadha, Rpl27a, Aco1, Ces1d, Rps2, Ahcy,
Ctss, Ugdh, Gdi2, Pck1, Atp5f1c, Aldh3a2, Sds, Fh, Cyp2c23, Proc, Ppp1cc, Afm, Acsl1, Pdha1, Actg1, Sec61a1, Klkb1, Ldha, Tst, Ybx3, Slc2a2, Fkbp4, Oat, Gclc, Sec61b,
Idh1, St6gal1, Eef1a1, Acox2, HBA1, F9, Nnt, Apom, Eci1, Ddx3x, Arg1, Hsp90ab1, Asl, Morf4l2, Elob, Rps25, Errfi1, Rpl8, LOC687048, Hspa5, Mrfap1, Mug6, Ywhah, Cox7b, Vcp,
LOC100362049, Cycs, Ptma, Atp1a1, Vtn, Pgam1, Baat, Naca, Ttc36, Acadvl, Rap1b, Ndufb4, Tat, Rpl12l2, Pgrmc1, Grhpr, RT1-CE16, Sdc2, Ech1, Hbb-b1, Gpd1, Fgg, G0s2, P4hb, LOC100361864,
Adk, Serpina4, Psma3, Ormdl2, Glud1, Ppp2r5a, Slco1a1, Slc22a18, Echs1, Serpina1, Ugt1a7c, Rpl3, Hsp90aa1, Pxmp2, Uqcrc2, Arf1, Rpl30, Atp5f1b, Hal, Dynll1, Serpina3n, Pigr, Cyp4a2, Rps29, Kmo,
Ppp2ca, Ahsg, Eif4a2, Pemt, Hspa8, Clu, Gnas, Rpl17, Slc25a5, Txn2, Fcgr2b, Cyp4f1, Eif4g2, Aldh6a1, Rpl31, Lcat, Rps27a, Lipc, Ugt2b37, Stmp1, Rpl36, Mpc1, Nphp1, Sult2a6, Rplp0,
Atp5f1a, Hspa9, H2az1, Psma2, Etnk2, Otc, Txnrd1, Cald1, Fgb, Ndrg2, Eef2, Hibadh, Ugt2b15, Lgr4, Rpl9, Rpl24, Rps4x, Ctbs, Pc, Tmsb4x, Plg, Ttr, Rgn, Mgst3, Prdx1,
Rnase4, Hnrnpa3, Hnrnpa2b1, Hao2, Lrrc59, Spp2, Pdia6, Hnrnpf, Dpys, Ptprf, Ttpa, Acox1, Hsph1, Nckap1, Rps3, Cd81, Cdo1, Rpsa, Ctsc, Atp1b3, Ak2, Ces1f, Paics, Apoa1,
Ywhaz, Gulo, Hmgcs2, Pcbd1, Rps26, RT1-Da, Rps17, Adh1c, Sdha, Clec4f, Tmed2, LOC100364212, Sult2a2, C4bpb, Akr1d1, Slc6a13, Serpina6, Lamp2, Glul, Cps1, Gstm2, Rpl5, Ubqln1, Rps6, Mdh2,
Apoh, Hsd17b2, Acy1, Alas1, Ndufb9, Dnaja1, LOC100361259, Tcn2, Igfals, Hspe1, Ywhab, Actb, Ddc, Abhd14b, Eef1g, Pitpna, Rbp4, Zfand6, Ces2e, Acadl, Mpst, Hsp90b1, Rpl39, Timm23, Ndufc1,
Fn1, Rpl13a, Aldh1a1, Ndufa8, Auh, Fth1, Ppib, Atp5pb, Fabp1, Suclg1, Nucb1, Gdi1, Rps14, Atp5mc1, Atp5pf

Study: GSE3952
